Organism: Homo sapiens
Source: Enrichr library LINCS L1000 Chem Pert
Set type: genes differentially expressed after treatment with a drug or compound
Resource: https://clue.io/

Up-regulated or higher (142):
GABRP, DRD2, EPHB3, CROCC, ERG, MAIP1, PTBP2, DLEC1, STX1A, EPOR, PKP3, PTK2B, GNA15, CAT, GRN, MVB12B, ABCA2, GNRHR, CBL, ZWILCH, JUN, HEG1, CRKL, DYNC2LI1, NOS3,
AGRN, ZWINT, FOXRED2, ADD3, PRKAG2, CNTN1, AP3S2, EDA, DCAF10, GAA, UBQLN2, ATP9A, RAB15, GPR22, GRID2, C5, SLC14A2, RBM15B, IGFBP1, CDC42EP1, AKR1C2, APEX1, C1orf56, EMC7, CCDC25,
BLOC1S1, STAMBP, MAPKAPK5-AS1, HHLA1, ASMT, CPA4, CRTC3, CPNE3, CYP2A6, CMPK1, IFNA2, BTF3P11, PPP1R26, HSPB1, BMP2K, ADH5, CD40, CEACAM5, ZXDB, PODNL1, DMWD, CRY2, GREM2, STXBP2, UBE2C,
FBXL12, VWA7, CYP2E1, ADAM10, HDGFL3, GPD2, DIMT1, RTF1, CYP3A43, FAM13B, DCN, MNAT1, TRIM13, ZXDC, CTBS, HEMK1, ARID5A, PPARG, ASRGL1, CYP2J2, CHRNA9, CCL25, DNMT3L, RUSF1, SNCA,
HIGD1B, CNTN2, HSD17B11, CEP290, CELF2, PARP2, FBXO9, AAK1, DNTTIP2, ERLIN1, PSMB10, CBLL1, CYP2W1, EDEM2, CTF1, IRS4, RHOA, HEY1, CDK6, IGLV6-57, NFIB, EIF4B, IKBKB, C2CD5, AGPAT1,
ARID1A, ADCY2, GAP43, COL8A2, DHRS12, PAX8, DNAH9, CDH3, GYS1, CDHR1, CORO1A, PLXND1, CEP83, CHIT1, ANP32A, ATP5PO, BAZ2A

Down-regulated or lower (80):
ACRV1 CCL18 SEC23A FKBP14 RABEPK ABCA6 NRP1 DSG2 ZNF83 ADCY1 ADRA1A IL16 YIF1B ZSCAN12 ITIH4 NPR2 ANO10 STK39 NOVA1 ZSCAN16 CCL5 ABL1 GMDS DLGAP1 IGF1R
NAXD PKLR ZNF821 PPWD1 ABCA5 FSD1 DLGAP4 EHMT1 APOOL QPCTL COPZ1 CA12 ACOX1 BRCA2 ADO CCNA1 TDRD3 HLF BNIP3 ARHGAP28 CBFA2T2 CLPX RAB3GAP2 DYRK2 ATP2B3
ASB8 ADAM17 L1CAM DKK3 CTTN CFAP45 APOE ZNF862 NOTCH1 BEX4 CACNG1 CNOT4 CEP135 EPHX2 NRG1 HEBP1 GP2 AP1M2 BATF C14orf93 ZYX POP4 KAZN COPS8 COPS7B
ATXN2L XBP1 DAXX CR2 KIR3DL1

Gene set: CPC006 MDST8 6H-BRD-K25737009-40.0
